LJP006 HT29 24H-BMS-387032-0.12
Homo sapiens, Enrichr library LINCS L1000 Chem Pert

Set type: genes differentially expressed after treatment with a drug or compound
Resource: https://clue.io/

Up-regulated or higher (50):
- TRIB2 (tribbles pseudokinase 2)
- RAMP1 (receptor activity modifying protein 1)
- DDB2 (damage specific DNA binding protein 2)
- H2BC12L (H2B clustered histone 12 like)
- F2RL1 (F2R like trypsin receptor 1)
- SPON1 (spondin 1)
- COL4A1 (collagen type IV alpha 1 chain)
- HMOX1 (heme oxygenase 1)
- BTG3 (BTG anti-proliferation factor 3)
- HSPA6 (heat shock protein family A (Hsp70) member 6)
- ODC1 (ornithine decarboxylase 1)
- H2BC7 (H2B clustered histone 7)
- SACS (sacsin molecular chaperone)
- IER5 (immediate early response 5)
- BAG3 (BAG cochaperone 3)
- TWIST1 (twist family bHLH transcription factor 1)
- MPPED2 (metallophosphoesterase domain containing 2)
- EPB41L2 (erythrocyte membrane protein band 4.1 like 2)
- RUNX3 (RUNX family transcription factor 3)
- PRR7 (proline rich 7, synaptic)
- HSPA1A (heat shock protein family A (Hsp70) member 1A)
- H2BC6 (H2B clustered histone 6)
- RAP1GAP2 (RAP1 GTPase activating protein 2)
- TSC22D1 (TSC22 domain family member 1)
- H2BC5 (H2B clustered histone 5)
- H2AC6 (H2A clustered histone 6)
- CDC42EP3 (CDC42 effector protein 3)
- H2BC9 (H2B clustered histone 9)
- KCTD12 (potassium channel tetramerization domain containing 12)
- TRAPPC6A (trafficking protein particle complex subunit 6A)
- H2BC12 (H2B clustered histone 12)
- TNFRSF10B (TNF receptor superfamily member 10b)
- SOX4 (SRY-box transcription factor 4)
- H3C10 (H3 clustered histone 10)
- MICB (MHC class I polypeptide-related sequence B)
- ACKR3 (atypical chemokine receptor 3)
- GDF15 (growth differentiation factor 15)
- RAB4A (RAB4A, member RAS oncogene family)
- CPT1A (carnitine palmitoyltransferase 1A)
- SPINK1 (serine peptidase inhibitor Kazal type 1)
- MSLN (mesothelin)
- ZMAT3 (zinc finger matrin-type 3)
- DIO1 (iodothyronine deiodinase 1)
- H1-2 (H1.2 linker histone, cluster member)
- MMD (monocyte to macrophage differentiation associated)
- FOLR1 (folate receptor alpha)
- PRUNE2 (prune homolog 2 with BCH domain)
- PRP4K (pre-mRNA processing factor kinase PRP4K)
- C6orf62 (chromosome 6 open reading frame 62)
- SMAD3 (SMAD family member 3)

Down-regulated or lower (92):
S100A9, IRX5, PLBD1, TUBB4B, APOD, S100P, DBI, GZMK, PERP, CCL19, JCHAIN, IFITM3, DDX17, IGKC, EFHD1, KRT15, TPSAB1, ANP32E, CALML3, TOP2A, NRN1, MAP7, CXCL9, S100A11, S100A8,
LGALS3, HDDC2, SKP1, POLE2, CXCL12, HAS2, AQP3, GTPBP8, AZGP1, FGFR4, TM4SF1, NAMPT, AEBP1, SYNCRIP, HACD2, SFRP1, ITM2A, POU2AF1, COL5A2, ANK3, CXCL13, PTGS2, GUSBP11, ME1, S100A10,
TPM4, SGK1, PIP, CHMP4A, CEP15, IGLV2-23, MSMB, PCOLCE2, IGLL3P, FABP7, DLK1, HPGD, H4C3, PTGDS, CAST, FCER1A, LOXL1, LDHB, ASPH, KRT14, EFEMP1, TPSB2, RGS2, CPA3, GLRX,
CEACAM1, KRT5, IGHM, SUCLG2, NR3C1, IGLJ3, RND3, UGP2, IGL, GATA2, CEBPA, SLC35A3, COL1A2, SC5D, MET, COL3A1, ZNF586
